Bicalutamide_SW 1088
Homo sapiens, Harmonizome dataset Tahoe Therapeutics Tahoe 100M Perturbation Atlas

Bicalutamide perturbation in SW 1088 cell line (Tahoe Therapeutics)

Set type: drug perturbation
Association: gene-drug perturbation associations by differential expression of gene following drug perturbation
Measurement: gene expression by RNA-seq

Increased expression (100):
AKAP12, B2M, MYH9, LOXL2, PRELID2, SLC4A7, COL6A3, HIVEP3, COL5A1, MT1X, IMMP2L, MACF1, KLF7, TMSB10, SPTBN1, AVL9, TRIO, SNX9, ETS1, SFTPA2, HLA-B, FMNL2, P4HA2, LRRFIP1, TPM3,
COL5A2, PLAUR, COL4A1, HLA-A, AFF3, HYCC1, COL3A1, SDC4, CXCL3, HNRNPU, GFPT2, IL1RAP, SCAF11, ARRDC3, NPM1, XPO1, NBAS, LAMB1, ABLIM3, NR3C1, EIF1, HSPA9, MSN, NRXN3, KLHL7,
TNIP1, TOP2A, NAMPT, BDP1, ATP13A3, PHF21A, SUCO, SERPINE1, EHBP1, CD59, HILPDA, PPP1R15A, KPNA4, PTPN14, RPS3, IGFBP6, NBEA, BOD1L1, MTREX, ANLN, ERBIN, FAM219A, ABL1, YWHAE, TPM2,
RINT1, ZBTB35, RNF145, PALLD, ZEB1, SMYD3, ITGAV, ALK, COL7A1, FBXO11, RAI1, MYOF, AHNAK, LAMC1, INHBA, NAV2, IFRD1, PERP, GPC6, IGFBP7, OPTN, ZEB2, MPHOSPH9, ARHGAP5, STAT3

Decreased expression (100):
IGFBP3 HSPA5 EXT1 GAPDH FAM13A TGFBI GBE1 POTEF ENO1 ERRFI1 CD44 CXCL8 TIMP3 VIM F3 PSD3 LOX PHLDA1 TFPI ANKRD17 ZC3HAV1 TPT1 MT2A AFF4 COG5
CAV1 HMGA2 TRA2A PKM BNIP3L TBC1D23 LDHA KMT2E ERO1A ASCC3 KCNMA1 ZCCHC7 CYP1B1 ERC2 RLF GNB1 BBS9 SEPTIN7 FTL IGF2BP3 BRWD3 HNRNPA2B1 STC1 MKLN1 MED13L
HIPK2 MBNL1 PLOD1 IKBIP LMAN1 RPL26 CD99 RAB31 AGAP1 RNF24 UBA6 TXNRD1 THOC2 YIPF5 SEC24D ARF4 HSP90B1 NUP54 IL6 RSAD2 CALU TUBB POMP CANX HIF1A
P4HB TAX1BP1 IRF2BP2 WNT5A BIRC6 WDFY3 ACBD6 ZMYND8 UBE2R2 CADM1 PTPRJ CDK6 ADNP STC2 EFNA5 SCFD1 FTH1 SPDYA SAMD9 GPCPD1 MAP4K4 MTDH RPL32 TPM4 PAG1
